Organism: Homo sapiens
Source: Harmonizome dataset LINCS L1000 CMAP Signatures of Differentially Expressed Genes for Small Molecules
Set type: small molecule perturbation
Association: gene-small molecule associations by differential expression of gene following small molecule perturbation
Measurement: gene expression by L1000 assay

Increased expression (12):
1060P11.3, CCL5, CDKN1A, DDB2, FAS, FDXR, GADD45A, KRT14, MAFF, SESN1, TIPARP, TUSC3

Decreased expression (6):
- CDC25A (cell division cycle 25A)
- CYBA (cytochrome b-245 alpha chain)
- FBLN5 (fibulin 5)
- GAL (galanin and GMAP prepropeptide)
- GATM (glycine amidinotransferase)
- HSPA2 (heat shock protein family A (Hsp70) member 2)

Set: BRD-K83963101_MLN-8054_A549_24_h_3.33_um
